Gene list: AF-65-CU85_1uM
Species: Homo sapiens
Database: Harmonizome dataset NIBR DRUG-seq U2OS MoA Box Gene Expression Profiles
Description: Dose=1uM, 2-Amino-4-phosphonobutyric acid, mgluR6 Antagonists targeting GRM6 (Novartis, 2207)
Link: https://pubchem.ncbi.nlm.nih.gov/compound/2207
Set type: drug perturbation
Association: gene-drug perturbation associations by differential expression of gene following drug perturbation
Measurement: gene expression by RNA-seq

Increased expression (2):
ELOB, RPL37
